Gene set: CPC006 AGS 6H-imodium-10.0
Species: Homo sapiens
Database: Enrichr library LINCS L1000 Chem Pert
Set type: genes differentially expressed after treatment with a drug or compound
Resource: https://clue.io/

Up-regulated or higher (113):
AASS, ABCA4, ABCC8, AGPAT1, AKAP13, AKAP8L, ANKRD46, AOX1, ARHGAP12, ARHGAP33, ARHGAP35, ARHGEF18, ARID4B, ARSD, ASB4, ATP2A3, ATP2B3, ATP6V0E1, C1orf35, CCL8, CEP164, CHD8, CHRDL1, CLCN7, CLEC4A,
COPS8, CPSF4, CTSL, CYP2R1, DBI, DICER1, DNMT3A, DRAM1, DTNA, EN1, ETF1, FBXO9, GCLC, GNAT1, GNB5, GPAA1, GUF1, GYG2, HAVCR1, HDC, HNRNPA3, HTR3A, HTR5A, HUNK, HUS1,
IGF1R, INF2, ITGA4, ITGB5, ITGB6, ITPR1, JUN, KAT7, KCNJ12, KCNJ16, KCNK5, KERA, KHDRBS3, KIAA0509, KIF3B, KRAS, KRT10, KRT31, LGR5, LMX1B, MAP3K7, MARS1, MEAK7, MRPL15, MYC,
NAXD, NOTCH1, NPRL3, NRIP3, NRXN2, PDE4DIP, PGAM1, PIGF, POU4F2, PPFIBP2, PPIE, PPP1R17, PPP2R5D, PRKCI, PRPF18, PRPF40A, PRY, PSMD10, RPS6KB1, RRAGA, RTN3, SERPINA6, SRCAP, ST8SIA3, TANC2,
TAPBPL, TBC1D1, TBC1D31, TDRD3, TJAP1, TM9SF1, ULK2, WASHC3, XPNPEP2, XRCC4, ZNF93, ZNRF4, ZRSR2

Down-regulated or lower (49):
- BLK (BLK proto-oncogene, Src family tyrosine kinase)
- ITGB3 (integrin subunit beta 3)
- ASGR2 (asialoglycoprotein receptor 2)
- EMC8 (ER membrane protein complex subunit 8)
- ADRB3 (adrenoceptor beta 3)
- GINS2 (GINS complex subunit 2)
- BCR (BCR activator of RhoGEF and GTPase)
- KIAA1549L (KIAA1549 like)
- COX5A (cytochrome c oxidase subunit 5A)
- HLA-DMA (major histocompatibility complex, class II, DM alpha)
- CENPM (centromere protein M)
- ANKRD12 (ankyrin repeat domain 12)
- H4C4 (H4 clustered histone 4)
- APOC4 (apolipoprotein C4)
- ATF7IP (activating transcription factor 7 interacting protein)
- GNA15 (G protein subunit alpha 15)
- ART1 (ADP-ribosyltransferase 1)
- CLN5 (CLN5 lysosomal BMP synthase)
- COPZ2 (coat protein complex I subunit zeta 2)
- STK10 (serine/threonine kinase 10)
- AK2 (adenylate kinase 2)
- CCT8L2 (chaperonin containing TCP1 subunit 8 like 2)
- CD81 (CD81 molecule)
- CALR (calreticulin)
- HLTF (helicase like transcription factor)
- SOX11 (SRY-box transcription factor 11)
- EIF2D (eukaryotic translation initiation factor 2D)
- IDH2 (isocitrate dehydrogenase (NADP(+)) 2)
- GNAI2 (G protein subunit alpha i2)
- HLF (HLF transcription factor, PAR bZIP family member)
- BOP1 (BOP1 ribosomal biogenesis factor)
- CHRNG (cholinergic receptor nicotinic gamma subunit)
- CCZ1 (CCZ1 vacuolar protein trafficking and biogenesis associated)
- DPY19L2P2 (DPY19L2 pseudogene 2)
- EPS8L1 (EPS8 signaling adaptor L1)
- POLG2 (DNA polymerase gamma 2, accessory subunit)
- BAHCC1 (BAH domain and coiled-coil containing 1)
- CDC40 (cell division cycle 40)
- EID1 (EP300 interacting inhibitor of differentiation 1)
- APEH (acylaminoacyl-peptide hydrolase)
- MYDGF (myeloid derived growth factor)
- CLN3 (CLN3 lysosomal/endosomal transmembrane protein, battenin)
- CDC14B (cell division cycle 14B)
- CADM4 (cell adhesion molecule 4)
- HACD3 (3-hydroxyacyl-CoA dehydratase 3)
- TNFRSF21 (TNF receptor superfamily member 21)
- ASF1A (anti-silencing function 1A histone chaperone)
- KNOP1 (lysine rich nucleolar protein 1)
- CASKIN2 (CASK interacting protein 2)
